SUPT6H
Homo sapiens, CM4AI KOLF21J CRISPRi Gene Perturbation Atlas, Harmonizome

Up-regulated genes (1000):
ABCC11, ABCC2, ABCC9, ABHD15, ABTB1, ACAP3, ACD, ACOX2, ACRBP, ACSBG2, ACTA1, ACTL6B, ACVR1C, ADAD1, ADAM12, ADAM21, ADAMTSL2, ADGRD1, ADORA1, ADRA1B, ADRA2A, AGAP2, AGR2, AGTR1, AK6,
AK9, AKNAD1, AKR1C2, ALDH1L1, ALG10, ALK, ALLC, ALPK1, ALPP, ALX1, AMELX, AMER2, AMER3, AMIGO3, AMY1B, AMY2A, ANGPT4, ANGPTL6, ANKFN1, ANKRD55, ANO1, ANP32D, ANPEP, APBA1, APLNR,
APOB, APOBEC3B, APOC4, APOL4, APOL5, APOM, ARHGAP40, ARHGEF37, ARL14EPL, ARMS2, ARX, ASB17, ASB9, ASIC1, ASIC3, ASTL, ASXL3, ATOH1, ATOSB, ATP2B2, ATP4B, AVPR2, AZI2, B3GALNT1, BAAT,
BBOF1, BBS12, BCL3, BCL6, BCORL1, BRF2, BRINP3, BRWD3, BTBD19, BTBD6, BTN3A2, C10orf120, C10orf62, C11orf52, C11orf91, C14orf180, C16orf96, C17orf100, C17orf107, C19orf67, C19orf84, C1orf105, C1orf116, C1orf141, C1orf146,
C1QL1, C1QL2, C1QL4, C1QTNF9B, C2, C22orf23, C2CD2L, C2orf42, C3orf62, C4orf33, C5orf34, C6orf52, C8orf48, C9, CA7, CABS1, CACNA1S, CACNA2D4, CALCR, CALHM6, CALML5, CALR3, CAPN6, CAV3, CCDC163,
CCDC170, CCDC180, CCDC196, CCDC3, CCDC39, CCDC63, CCDC73, CCDC78, CCL16, CCL19, CCL22, CCL28, CCL3, CCL4L2, CCS, CD101, CD300A, CD300H, CD300LF, CD300LG, CD36, CD48, CD69, CD79B, CD80,
CD93, CDH15, CDHR1, CDNF, CDX1, CDX2, CEACAM16, CEACAM7, CEBPA, CEBPD, CEBPZOS, CELA2B, CEMP1, CERKL, CFAP45, CFAP46, CFAP73, CFAP92, CFC1B, CFHR5, CHD9NB, CHRFAM7A, CHRNA2, CHRNE, CIMIP3,
CIMIP4, CLDN2, CLDN24, CLEC14A, CLEC18C, CLEC2A, CLEC2B, CLIP4, CLPS, CLSTN2, CMKLR1, CNTN3, CNTN6, COL16A1, COLEC11, CPLX1, CRIP3, CRISP1, CRLF2, CRNKL1, CRTAM, CRX, CRYAB, CSN2, CSNK2A3,
CSRP1, CST6, CST7, CST9L, CTDSP1, CTLA4, CTXND1, CTXND2, CUBN, CXCL11, CXCL13, CXCL14, CXCL8, CXorf49B, CXorf66, CYBB, CYP26A1, CYP2A7, CYSLTR1, DAO, DAPL1, DAW1, DBX1, DCD, DCN,
DCT, DCX, DDC, DDI2, DDIT4L, DDX25, DDX60L, DEFB116, DENND1C, DGAT2, DGKG, DIPK2B, DISP2, DKK3, DLX6, DMRTC1, DNAH8, DNAI1, DNAJB2, DNAJB8, DNAJC12, DNALI1, DND1, DNTT, DOHH,
DPF3, DPP7, DPPA3, DRC1, DRC10, DRC7, DRD4, DUOX2, DUOXA2, DUS3L, DUSP10, DUSP15, DUSP19, DUSP2, DXO, DYNLT4, DYSF, ECM1, EDA, EEF1AKMT3, EFCAB3, EFCAB8, EFEMP1, EGF, EHHADH,
ELAVL3, ELF1, ELL3, ENAM, ENGASE, ENTPD2, ENTPD8, EPHA10, EPSTI1, ERFL, EVA1B, EVX1, EXOC8, F2RL2, F8A3, FABP1, FAM167B, FAM177B, FAM181B, FAM204A, FAM240C, FAM246A, FAM246C, FAM43B, FAM81B,
FAM9C, FASLG, FBXO28, FBXO40, FBXO6, FCER2, FCN1, FCRL5, FCRL6, FCSK, FDXACB1, FEZF1, FEZF2, FGF21, FGF3, FGFBP1, FGFBP2, FGL1, FITM2, FLACC1, FOXD1, FOXD4L6, FOXL1, FOXL2NB, FOXS1,
FRMD1, FSHR, FSTL3, GAD2, GADD45B, GAGE2A, GALE, GAS2L2, GATA3, GCG, GCGR, GFRA4, GIT2, GKN1, GMCL2, GNAT3, GOLGA8K, GOLGA8N, GPAT2, GPATCH1, GPR171, GPR20, GPR26, GPR55, GPR61,
GPR78, GPRASP2, GPRC5A, GRAP2, GRID2IP, GSTA1, GSTM3, GSX2, GTF2A1L, GTF2IRD2, GTSF1L, GUCY1A2, GUCY2D, GZMM, H1-6, H2AL3, H2BC12, H4C4, HAAO, HAO2, HBG1, HBG2, HCFC2, HEG1, HES7,
HGD, HHEX, HHIP, HIGD2B, HIP1R, HLA-DMB, HLA-DPA1, HORMAD1, HOXA13, HOXA4, HOXA5, HOXA6, HOXA7, HOXC4, HOXD12, HPR, HRC, HRG, HRNR, HSD3B1, HSD3B2, HSPA6, HSPB6, HTD2, HTR2B,
HTRA4, ICAM4, IFIT5, IFT70A, IGFBP1, IGFBP6, IHO1, IL12RB1, IL12RB2, IL13RA2, IL1B, IL1R1, IL1RN, IL22, IL22RA2, IL23A, IL25, IL26, IL36G, IL36R, IL4I1, IL5RA, IL9R, ILDR1, INSL3,
INSM1, ISL2, ISM1, ITGB7, IVL, IZUMO1R, JHY, JMJD7, JRKL, KASH5, KCNA4, KCND3, KCNE2, KCNG2, KCNJ14, KCNJ3, KCNJ4, KCNK15, KCTD17, KDELR3, KERA, KHK, KIF12, KIF24, KIRREL2,
KLB, KLHL15, KLHL21, KLHL31, KLK4, KLRF2, KNDC1, KNG1, KPLCE, KRT12, KRT20, KRT85, KRTAP10-10, KRTAP10-3, KRTAP12-2, KRTAP12-4, KRTAP4-6, KRTAP6-3, KRTAP8-1, LAMA3, LAT, LAYN, LBX2, LCE5A, LCP1,
LDHAL6A, LDLRAP1, LEUTX, LGALS8, LGSN, LILRA6, LIMS2, LIN37, LIPC, LOC102723971, LOC124901449, LOC124903317, LOC124905976, LPAR2, LPAR6, LRATD1, LRCOL1, LRIT1, LRP2, LRRC18, LRRC19, LRRC32, LRRC66, LRRC70, LRRC72,
LRRC75B, LRRIQ4, LRRK1, LRRK2, LTB4R2, LUM, LY6G5C, LY6G6C, LY6K, LY75, LYL1, LYPD2, LYST, LYZL2, LYZL4, MAB21L2, MAGEA3, MAN2A2, MANSC4, MAP1S, MAP3K7CL, MAPRE3, MARCHF11, MARCO, MAT1A,
MBD3L5, MBOAT4, MC3R, MDFIC2, MDGA2, MEGF6, MEI4, MEIOSIN, MELTF, MESP1, MGAM2, MIEF2, MINAR2, MINDY1, MISO1, MKS1, MMP19, MOGAT2, MOGAT3, MON1B, MORN3, MPC1L, MPPE1, MRGPRF, MRLN,
MROH2B, MROH8, MTA2, MTARC2, MUC20, MUC5B, MUSK, MVP, MYL4, MYMK, MYO3B, MYOC, MYOM2, MYOZ1, MYRFL, N4BP2L1, NACAD, NAGS, NAT8, NDP, NEURL4, NHERF4, NIBAN3, NID2, NIPAL2,
NKX2-3, NKX2-4, NLRP13, NLRP2, NOS2, NOXO1, NOXRED1, NPAS4, NPIPA6, NPIPA8, NPIPB2, NPL, NPNT, NPY1R, NPY2R, NR1I2, NR4A1, NRROS, NT5C1A, NT5DC4, NTN5, NTNG2, NUDT13, NUP62CL, NUPR1,
NUTM2D, NWD2, NXPE1, NXPE2, NXPH1, NYNRIN, OBP2B, ODF1, ODF4, OLFM4, OLIG2, OOSP4B, OPN1MW, OPN1MW3, OPN5, OR10A5, OR10D3, OR10G3, OR10K1, OR10Q1, OR10V1, OR11H6, OR13C4, OR1A1, OR1E2,
OR2A12, OR2AG1, OR2AP1, OR2I1, OR2L3, OR4D11, OR4F15, OR51B4, OR51I1, OR52D1, OR52E4, OR52N4, OR52W1, OR5H14, OR5H6, OR6C70, OR6P1, OR9H1, OSBPL5, OTOF, OTOP2, OVCH1, OXER1, P4HTM, PABPC3,
PALMD, PANK4, PANX3, PARP3, PCDHA13, PCDHA7, PCDHA8, PCDHB10, PCDHB8, PCDHGC5, PCGF1, PDCD1, PDCL2, PDE1A, PEAK3, PECAM1, PFN3, PGA3, PGBD4, PGCKA1, PGPEP1L, PHETA1, PHOSPHO1, PICK1, PIK3IP1,
PIRT, PKHD1L1, PLCH2, PLEKHF1, PLEKHG1, PLK2, PLXNA4, PLXND1, PNLDC1, PNLIPRP2, PNMA5, POFUT2, POM121L12, POMC, POPDC2, PORCN, POSTN, POTEA, POTEC, POTEF, POTEJ, POU2AF3, POU4F1, PPARGC1A, PPM1M,
PPP1R2C, PPP5C, PRB3, PRELID2, PRELP, PRLHR, PRM1, PRMT2IP, PROCR, PROK2, PROP1, PRPH, PRR23A, PRR29, PRR35, PRSS51, PSD4, PSG3, PSG7, PTCHD4, PTGDR, PTGER1, PTGES, PTGS1, PTPN22,
PTPRC, PVRIG, PXMP2, PXMP4, QTRT2, RAB27A, RAB27B, RAC2, RASA4B, RASGRP1, RASSF5, RCN3, RDH16, RECQL, REDIC1, RELN, RHBDL1, RHEBL1, RHOU, RIMBP2, RIOX2, RNF121, RNF186, ROPN1, RPA4,
RPGRIP1, RPH3AL, RPL3L, RSPH3, RSPO1, RSPO2, RTP1, RTP4, RTP5, RUMY1, RUNDC3B, RXFP2, RXRA, S100A12, S100A9, S100G, SAMD11, SAMD15, SAPCD1, SATL1, SAXO5, SCARA5, SCN2B, SCN3B, SCNN1D,
SCNN1G, SDS, SELPLG, SERPINA7, SERPINB12, SERPINF1, SFRP4, SHISA2, SHOC1, SIAH3, SIGLEC11, SIGLEC12, SIGLEC16, SIX3, SLC10A1, SLC12A1, SLC13A1, SLC13A4, SLC17A6, SLC22A25, SLC23A1, SLC24A5, SLC26A3, SLC26A4, SLC28A2,
SLC2A2, SLC2A5, SLC30A1, SLC35G3, SLC36A3, SLC39A12, SLC40A1, SLC44A4, SLC5A10, SLC5A12, SLC66A2, SLC9A4, SLITRK6, SMC1B, SMCO3, SMCP, SMOC1, SMR3B, SMYD1, SMYD2, SNAP47, SNTG1, SNX20, SNX21, SOX7,
SP140, SPACA1, SPATA31A7, SPDYE1, SPDYE12, SPDYE13, SPDYE2, SPDYE9, SPEF2, SPEM2, SPI1, SPINK13, SPINK14, SPINT4, SPMAP1, SPMAP2L, SPMIP8, SPRR3, SPSB2, SPSB3, SPZ1, SRRM5, SSU72L1, SSU72L6, ST6GALNAC1,
ST8SIA2, STAM2, STH, STK11IP, STK17B, STK32A, STOML1, STRA8, SULT1A2, SULT2A1, SYCN, SYNM, SYT12, SYT8, TACR2, TAF11L11, TAFA3, TARM1, TAS2R31, TBATA, TBC1D10C, TBC1D3K, TBX6, TCAP, TCP11L2,
TCP11X2, TECRL, TEDC1, TEKT3, TFDP3, TFR2, TGFB2, TH, THAP7, THAP9, THEM5, THEMIS, THSD8, TIFA, TIMD4, TINAG, TINF2, TLK1, TLR3, TLR5, TLR6, TM6SF2, TMEM100, TMEM107, TMEM163,
TMEM167B, TMEM191C, TMEM198, TMEM200B, TMEM212, TMEM239, TMEM271, TMEM59L, TMEM82, TMPRSS15, TMPRSS5, TMUB2, TNC, TNF, TNFAIP3, TNFRSF13B, TNFRSF8, TNFSF10, TNIP3, TNMD, TNN, TNS4, TOMM40L, TOP1, TRAF6,
TRDN, TREM1, TRIM34, TRIM45, TRIM49C, TRIM63, TRIM64, TRIM74, TRMT44, TSNAXIP1, TSSK1B, TSSK6, TTC36, TTLL8, TUBA3E, TUBAL3, TXK, TXNL4B, UCN3, UGT2B28, UNC5A, UPB1, UPK3B, UROC1, USP51,
VAMP1, VGLL3, VIL1, VIPR2, VSIR, VSTM5, WDR24, WDR87, WFDC13, WFDC9, WHR1, WIF1, WNT3A, WNT6, WT1, XCR1, ZBTB16, ZFP3, ZFP36, ZMYND10, ZNF10, ZNF101, ZNF177, ZNF223, ZNF273,
ZNF354C, ZNF365, ZNF385C, ZNF449, ZNF467, ZNF469, ZNF491, ZNF518B, ZNF547, ZNF563, ZNF569, ZNF619, ZNF624, ZNF674, ZNF687, ZNF729, ZNF77, ZNF771, ZNF778, ZNF816, ZNF843, ZNF845, ZNF865, ZP2, ZSCAN23
